Organism: Homo sapiens
Source: Enrichr library Sciplex Drug Perturbation Signatures 2025
Set type: genes differentially expressed after treatment with a drug or compound
Resource: https://jaspar.elixir.no/

Up-regulated or higher (497):
HNF1A, EFNA5, BPTF, GALNT10, ARHGAP18, ALG8, KPNB1, UBE2R2, TMTC2, FLII, RNF168, SERGEF, MRPL41, DNTTIP2, DNAJC16, ANXA11, EPB41, ABL1, RFX2, ALDH1A1, NUCKS1, SELENOI, TMEM120B, PIGF, LPP,
KIF13B, ADGRV1, DIP2B, MAP3K20, SMG1, MYOF, ELOVL5, CAPN2, SSRP1, SLC31A1, SYNE1, CALM1, VPS51, NCOA3, SBF2, PTOV1, CEP55, ATXN7L1, EPHX1, NFIB, DPP8, LIN7A, TMEM116, WWC1, TERF2,
LRRFIP1, PHB1, BSG, ZHX2, KITLG, CEACAM6, PDGFD, DDX17, MDN1, ADRM1, TBC1D9B, SMYD3, GCLC, RASSF3, SPTBN1, ZMAT2, CNOT4, FAM169A, DIAPH2, REPS1, COX7A2, KANK1, SMARCA4, ANLN, GLI2,
PTGES2, FBXL20, STOM, SYMPK, WWTR1, TUBA1B, ANXA4, RAB33B, CBX5, GPX2, PPP2R1A, USP37, LAMA5, GPC6, NHSL3, MAP7, AGFG1, TEX10, DBF4, PDE6D, ZNF143, TBC1D12, EGFR, FRMD3, NME7,
CNOT1, CKAP4, APPBP2, PIBF1, LSM4, RECQL, ANXA1, COBL, RRAS2, ERCC3, JUP, AKR1C1, KAT6A, TP53BP1, SERPINE1, RAB10, CORO2A, XRN1, NRP2, DIAPH3, BRD4, PCDHB16, SLX4IP, TXNRD1, WAPL,
STMN1, FARS2, LIN52, RPLP2, NUMB, PRKD1, NME1, LRCH3, BUD31, FAR1, ZFP36L2, FOXM1, CYRIB, SLC35E3, USP54, TRMT1L, MAP3K13, HNRNPD, SH3PXD2A, SCMH1, MED16, CGGBP1, WDR81, RFWD3, SLC38A9,
BICDL1, NUSAP1, CHST12, ZNF346, ANKRD26, NPTN, CLPTM1, HACD3, FBXO34, NR6A1, CHCHD3, TTC7A, RPRD2, TBC1D4, CBX3, ARL2, ZC3H7B, CPEB3, PTP4A2, SEPTIN7, PUM3, CMIP, VDAC1, ZER1, GOLGA2,
ACADVL, EXOC6B, SCD, FKBP3, P3H4, CDC42EP4, SH2D4A, CLASP2, NUP88, MYO9B, MBTD1, CEMIP2, SHROOM3, PTPRG, CNNM1, NFATC3, TMED8, MAP2K2, RRP12, SKIC3, GNAQ, EREG, COL4A3, LDHA, PLCD3,
TAF3, SPPL3, NPDC1, PSMC3, FRS2, MRPL45, POLA2, MLLT10, RBM47, CCDC88A, PCSK7, RNFT2, CLTC, DIP2A, PDS5B, HERC1, ID3, SH3KBP1, UGDH, CDC73, ARHGAP11B, EHD2, MBNL1, VMP1, LATS1,
S100A4, MAD1L1, S100A10, ZNRF2, HSP90AB1, NQO1, R3HDM2, MGST1, STIM1, ALMS1, VRK2, ELMOD3, NKTR, FAM193A, ZFR, UBE2G1, ADI1, UNC45A, ASAP1, CAAP1, PITPNA, SEMA3C, PSMD14, FOXRED2, QSER1,
FASN, AFF1, NFIA, OSBPL3, DST, TOM1L1, CALD1, IGF2BP1, CLPX, GALNT11, PLCB1, DENND10, MIS18BP1, KCNMA1, SETX, TCF7L2, ORC3, UBE2M, AKR1C2, HIF1A, PIGN, GCNT2, SCARB1, ANXA2, RFX7,
TANGO6, EVL, PA2G4, TNRC18, AKAP1, HUNK, FTL, KRT8, ATRX, GPS1, SART1, SNX4, CNKSR2, FDPS, ALDH9A1, WDR62, PRIM2, NSD1, SYT1, KANSL1, NDUFS1, MORC4, TLK1, SMC6, B4GALT1,
XYLB, HDAC1, WDR5, MIA2, ATP7A, GAPDH, ABCC1, STT3B, MYO5A, LOC112694756, CYTH1, WNK1, KDM3B, SPATS2, CYP24A1, AP1S1, URM1, TNPO3, AOPEP, FLNB, COX4I1, ATG16L1, CAPZB, NRCAM, UBE2J2,
SPATA33, FUBP3, THADA, GNG12, GNB1, ACTN4, COPS3, PDE4D, ANP32A, HMGCS1, YWHAE, HELLS, CEP112, POLR2L, VPS72, PARD3, CCDC6, ARHGAP21, SLC25A39, ABTB2, GALNT14, NFE2L1, GCLM, DEK, KIF18A,
ABCC2, SMURF1, SDF4, SMC5, CCNT2, NUP160, SMARCA1, UBAP1, ENO1, ARPC5L, BICD1, D2HGDH, DENND1B, TRAP1, UFC1, MRTFA, PRDX3, VGLL4, TOP2A, MRM2, FANCI, DGKH, DAG1, UBE2D2, ZNF518A,
GSR, ATE1, NAPEPLD, NECTIN2, PACS1, COXFA4, PPP6R3, CRK, EDF1, UBE2H, CCAR1, CUL1, EPN2, MYL6, ZC3H13, COL4A4, WDR82, SPOP, ACTMAP, MSN, METTL8, ATP2B1, S100A6, THRB, MCU,
CMTM6, UBQLN1, GAPVD1, SLC41A2, KIF2A, SLIT3, PTPRK, CAVIN1, ABHD18, SH3D19, SPNS1, TPM3, CARS1, CD81, MAML3, BCL2L1, REEP4, ZNF827, HAGH, MED12, PDE3A, ALDH3A1, INTS7, ROCK2, MMS22L,
SYNE2, KDELR1, TEAD1, PGM2L1, STAT5B, KPNA2, PHGDH, AHCY, BLM, ATL3, TSPAN4, ZNF148, PNKP, LARP4B, NOP56, ATP1B1, PKM, PUM1, RASSF8, S100PBP, SNRPA, ATXN10, MZT2A, PHC3, DMXL2,
RNPS1, CDH2, ARHGAP17, PRKAR2A, EEPD1, MTMR3, DECR1, DDRGK1, MPG, SRPK2, RPL7A, SDC1, PLA2R1, PHACTR2, MAML2, LHFPL2, RBM39, PLEKHA6, MRPS34, SECISBP2, DNAJC5, ST7L, TUT4, ARHGAP24, AKR1B10,
FAM120A, SLC22A23, SRPK1, ANKRD13D, KYNU, EPRS1, RFX3, POU2F1, MUSK, PTMS, PTGR1, CDKAL1, FAM13A, DLGAP3, EPB41L4A, ABTB3, VCL, MAP4, HERC4, FOXJ3, FBXO46, FA2H

Down-regulated or lower (498):
AARS1, ABCC3, ABCC4, ACBD6, ACTG1, ACVR1, ADAM10, ADAMTS10, AFDN, AFF4, AGAP1, AGO3, AGR2, AHI1, AHNAK2, AIFM2, AK1, AKAP12, AKAP9, AMOTL1, ANK3, ANKIB1, ANKMY2, ANKRD12, ANKRD17,
ANKRD28, ANTXR1, AP1G1, AP2B1, APBB2, ARFGAP3, ARFGEF2, ARHGAP26, ARHGAP32, ARHGEF11, ARHGEF2, ARHGEF28, ARHGEF3, ARIH1, ARRB1, ASPM, ATG10, ATP2A2, ATP5MF, ATP6V0E1, ATP9A, ATP9B, ATRN, BABAM2, BBX,
BCAS3, BICC1, BIRC6, BLTP1, BMERB1, BMPR1B, BMPR2, BORCS5, BRI3BP, BTAF1, BTRC, BUB3, C2CD5, CA12, CACNA1D, CALCOCO2, CAMK1D, CAMK2D, CANX, CAPNS1, CBFA2T2, CBFB, CCDC57, CCNY, CCT4,
CD55, CD63, CD99L2, CDC42BPA, CDC42SE2, CDK13, CENPE, CEP290, CEP350, CFH, CHGB, CHKA, CLDN2, CLMN, CLU, CMSS1, CMTM8, CNKSR3, CNNM2, CNTN1, CNTNAP3B, COA1, COG5, COL27A1, COL4A5,
COL5A2, COMMD10, COP1, COPA, COX5A, CP, CPEB4, CPLANE1, CPNE8, CRIM1, CSGALNACT1, CTBP2, CTCF, CTPS2, CTSL, CUEDC1, CUL5, DCAF10, DCBLD2, DDIT3, DDX27, DDX6, DENND4C, DENND5B, DIS3L2,
DOCK10, DPH6, DSTN, DUSP5, DYNC1H1, EAPP, EHBP1, EIF1, EIF2AK2, EIF2AK3, EIF2AK4, EIF2S2, EIF3M, EIF4B, EIF4G3, EIF5B, ELF2, EML4, EPS8, ERBIN, ERC2, ERRFI1, ETV6, EXOC4, EXT1,
EZR, FAF1, FAF2, FAM107B, FAM13B, FAM168B, FAM222B, FAT1, FBL, FBXO11, FER, FGA, FGB, FGD6, FGL1, FHIT, FLNA, FN1, FNBP4, FNDC3B, FOXK1, FOXP1, FTH1, FTO, FUT8,
GABRB3, GART, GFPT1, GIT2, GLIS3, GNPDA1, GOLM1, GPATCH8, GPCPD1, GPD2, GRAMD1A, GULP1, H3-3B, HDLBP, HECTD1, HECTD4, HGSNAT, HIP1, HM13, HNRNPF, HNRNPH1, HNRNPU, HOOK3, HS2ST1, HS6ST1,
HSD17B11, HSP90B1, HSPA9, ICE2, IDE, IGF1R, IGF2BP2, IGFBP3, IGSF1, IMMP2L, IMMT, INTS8, ITFG2, ITGA3, ITGB1, ITM2B, ITSN1, JMJD1C, KCMF1, KDM5B, KIAA0319, KIF21A, KLF3, KMT5B, KRT81,
LAMB1, LANCL1, LDLRAD4, LGALS12, LGR4, LITAF, LMNA, LOC102724023, LONP2, LPGAT1, LRPPRC, LSM12, LTAP1, LTBP1, MACROD2, MAGI2, MAGI3, MAP1B, MAP2K4, MAPK1IP1L, MAST2, MCPH1, MDM2, MEGF9, METTL16,
MGRN1, MKI67, MKLN1, MLEC, MLXIP, MORF4L1, MRPL13, MSI2, MTCL1, MTHFD1L, MTUS1, MUC5AC, MUC5B, MYADM, MYO1D, MYO1E, MYO5C, N4BP2L2, NAP1L1, NBAS, NBEA, NBEAL1, NCOA1, NCOR2, NF1,
NFAT5, NFE2L2, NINL, NOP58, NRAS, NT5DC1, NUFIP2, OLA1, OSBPL8, OSBPL9, OXR1, PABPC1, PALLD, PAPPA, PARM1, PARP4, PATJ, PAWR, PBX1, PCDH9, PCED1B, PDCD6IP, PDE10A, PDE4B, PDE7B,
PDE8A, PDIA4, PDLIM5, PDPR, PDS5A, PER2, PFN1, PHB2, PHF14, PHF21A, PHKB, PIK3C2A, PIKFYVE, PKN1, PLAUR, PLCL2, PLD3, PLD5, PLIN3, PLIN4, PM20D1, PMEPA1, POLR2A, PON2, PPCDC,
PPIA, PPIB, PPP1R13B, PRG2, PRKACB, PRKCA, PRKCSH, PRKDC, PRPF3, PRRC2B, PSD3, PSMA1, PTBP2, PTK2, PTP4A1, PTPN12, PTPN3, PTPRJ, RAB1A, RAB5A, RABEP1, RABGAP1L, RANBP17, RAP1B, RAP1GAP2,
RASAL2, RBFOX3, RBL2, RBM19, RBM25, RBM6, RBMS1, RBMX, RDH10, RERE, RGS17, RHOA, RHPN2, RIC8B, RICTOR, RIN2, RNASE1, RNF19A, RNF38, RORA, RPL13A, RPL15, RPL18, RPL19, RPL35,
RPLP0, RPLP1, RPN2, RPS14, RPS16, RPS3, RPS6, RPS8, RPS9, RPSA, RRBP1, RSL24D1, SBNO2, SCLT1, SEC23A, SELENOO, SEPTIN10, SEPTIN6, SERINC1, SFTPA2, SGO2, SHANK2, SHOC2, SIL1, SIPA1L3,
SKIL, SLC22A3, SLC25A13, SLC25A2, SLC25A21, SLC38A1, SLC38A2, SLC3A2, SLC7A1, SLC7A11, SLK, SLTM, SMC3, SMC4, SMOC1, SMURF2, SND1, SOS1, SQSTM1, SRFBP1, SRGAP1, SRP72, SRRM2, SRSF4, SSR2,
ST6GAL2, ST8SIA4, STAT6, STK24, STRN, STRN3, SUCLG2, SUMF1, SUPT6H, TACC2, TANC1, TAOK1, TAX1BP1, TBC1D8, TBK1, TBL1XR1, TC2N, TCF12, TFDP2, TFPI, TGFBR2, TGOLN2, THSD7A, TLE1, TM4SF4,
TMEM135, TMOD3, TNFRSF10B, TNRC6B, TOP6BL, TPCN1, TPI1, TRIM33, TRPM7, TSG101, TTC19, TTC28, UBC, UBE2Z, UBR1, UBR5, UNC13B, USO1, USP36, USP53, USP8, USP9X, UVRAG, VCAN, VCP,
VIM, VKORC1L1, VPS13A, VPS13C, WDFY3, WDPCP, WDR26, WDR43, WIPF1, WSB1, XPO1, YIPF4, YME1L1, YWHAQ, YWHAZ, ZBTB20, ZC3H18, ZMPSTE24, ZMYM2, ZNF367, ZNF638, ZNF652, ZNF704

Set: A549 RAMELTEON 1ΜM 24H
